Organism: Homo sapiens
Source: Enrichr library LINCS L1000 Chem Pert
Set type: genes differentially expressed after treatment with a drug or compound
Resource: https://clue.io/

Up-regulated or higher (23):
FZD9, BRD3OS, USP19, HEMK1, PROM1, GPR22, FGFR4, IFNW1, MARS1, ABR, ALDOA, ANGEL2, CENPC, CELF2, ATP6V0A1, MAPKBP1, ASMTL-AS1, DTX2, AK2, CLN5, LONP2, MVB12B, GOLGA1

Down-regulated or lower (41):
ABCA5, ABCA6, AGL, AP1M2, ASAP3, ASB1, ATP2B1, ATP5MJ, CALM1, CAV1, CCDC33, CCDC40, CD47, CDC14A, COL4A6, COMT, DAXX, DCAF8, DCUN1D4, DNAJC6, EPHA3, ERAP1, GPAA1, GPATCH3, HGF,
IFNA2, ITGB5, LDHC, LDLRAP1, NMT1, NQO2, OXCT1, PRUNE1, PTGDR, SGF29, TFDP1, UBE3C, ZPBP, ZRSR2, ZSCAN12, ZYX

Set: CPC017 MCF7 6H-resveratrol-10.0
